Set: MCF7 TRIAMCINOLONE ACETONIDE 1ΜM 24H
Species: Homo sapiens
Database: Enrichr library Sciplex Drug Perturbation Signatures 2025
Set type: genes differentially expressed after treatment with a drug or compound
Resource: https://jaspar.elixir.no/

Up-regulated or higher (498):
COX8A, MIDEAS, CYRIB, KLF6, PALS1, BCAS4, SYT12, KDELR1, GIGYF2, KRT8, VKORC1L1, ARRDC1, P4HTM, PSD4, EDA, HUWE1, BATF, RET, CALML5, SHROOM3, CSPP1, CELSR2, CC2D1A, CLTB, SRGAP2,
TUBD1, VDAC1, FLNB, PSMB1, ERC2, RBM47, MAFB, NHS, ZNF43, TRIM37, AGR3, CCND3, KRT13, PHACTR2, NRP1, SEPTIN7, CAPN9, CD59, RPS3, MEAF6, ROCK2, SCAMP2, PIK3R1, HMGB2, EHMT1,
NUCKS1, ECT2, LRRFIP1, MGME1, BCL2L1, RNF213, RPS17, DOCK4, TP53INP1, SNRPB, MYO1E, TPD52, ARPP19, SERINC5, ST6GALNAC2, ANLN, SEC23B, PLCXD3, DENND1A, SLC35D1, LGALS3, STK39, BOD1L1, TECPR2, DNAJC15,
KTN1, FAM222B, UGDH, KPNB1, YWHAZ, KPNA2, PPM1E, MARK4, SULT2B1, LARP1, INO80D, PPP2R5E, ARHGAP24, DENND4A, PLLP, TBC1D9, NAA40, KLHL4, NQO1, ARRB1, GALNT15, PHYKPL, MGLL, RCL1, TMEM164,
AK2, BCL6, PCDHB16, SMIM14, MACROD2, USP7, DNM2, RUSC2, ADGRG6, S1PR3, PKNOX1, LMAN2, MOB1A, NRDC, ABTB2, CHCHD3, KIF23, SYNPO2, DDX41, AP2S1, PROC, CPEB4, AVL9, TBL1XR1, ADCY9,
RMDN1, DNAJC16, TPCN1, POLR1D, DHCR24, NEMF, TNPO1, OTUD7B, KLF9, ZNF217, PDXK, SLC26A2, SAMD12, DLG5, FHIT, PTPRJ, PAPSS2, FBXO9, FOXRED2, SLC25A5, GSE1, GOLGA3, GPSM2, MTSS1, ANAPC16,
UST, MNX1, ERRFI1, ELOVL5, MAP1B, DNAJC2, ZFHX3, ZMYND8, AGAP1, GREB1, CACNA1D, ELK4, HDAC8, TTC39B, DOCK5, CENPE, APOD, BCAS3, ATP8A2, DDIT4, ABHD11, CSNK1D, CALCR, CA12, ERGIC1,
STIL, SRGAP1, PSMC5, ASAP3, P4HA1, HACD2, PCYT1A, ABCC3, PIP5K1A, RUNX1, COBL, JAK1, TTC7A, PER1, ANXA11, INSR, ALCAM, NEDD4L, ACSL3, WDR4, PRC1, EML3, SYTL2, PTPRK, LRCH1,
AHNAK, OPHN1, IL6R, PPP3CA, ASCC1, TSR1, FLVCR2, SGPP1, PRKAA1, MSI2, AP4E1, ENPP1, FDPS, PAK4, CHPT1, PRKCE, MAPK8IP3, SHB, HNRNPR, IRX2, UBE2H, PPM1H, RTN4RL1, LLGL2, ANKRD50,
NR3C1, TOM1L2, LDLRAD3, CALM2, BAG3, KRT19, B4GALT1, PSCA, IER5L, NBEAL1, CTSD, FOSL2, UBL4A, PLXND1, STX8, CRTC1, KLK11, DOP1B, BCL9L, PSMD2, ADAM10, KDM3B, CA2, TXNRD1, TSC22D3,
MCCC2, ZNRF1, ELAPOR1, LARP4B, SLC25A25, PRRC2C, SLC9A1, CCDC85C, NEDD9, RICTOR, APBB2, CDK19, PSD3, TNS3, ERLEC1, SYTL4, CTNNA1, RBM39, ILF2, RPS6KB1, ABCF1, MRTFA, RPL13A, FAM168A, PDLIM1,
ECPAS, RBM3, MYO5B, HELZ, SLC16A6, FAU, CLDN4, N4BP2L2, IMMP2L, WWC3, KRT6A, NFIB, MYBL1, DCAF10, SH3BGRL, PPP4C, NEBL, SLC25A2, ZNFX1, KCMF1, SLC12A2, XBP1, RPN2, FRMD3, HM13,
BUB3, SDC1, CCDC12, TSC22D2, STC1, REEP5, FKBP5, RYK, PDLIM7, SMG6, LYPD6, COL5A1, SCARB2, UBR2, MBD4, NEURL1, LOC112694756, ABCC5, TBL1X, IRF2BPL, PA2G4, ILF3, CALU, SET, EEIG1,
SFMBT2, FGF18, SCMH1, ZHX3, CFAP97D1, TBX2, MPRIP, CPA6, NCAPD2, SMG5, LARGE1, ELF3, TMED5, FXYD3, WDFY3, CD47, PPHLN1, BEND7, UQCRQ, CASTOR2, IDH2, TAB2, CAPNS1, ANXA2, TMOD3,
ORAI2, PABPC1, NFE2L1, WIPI1, NAV3, CMBL, GRINA, ITSN1, ARHGEF26, FGD4, DNAJB6, RPS8, CBX5, EGLN3, GTF2I, BICD1, MARK2, VPS54, SLC38A2, ZNF91, FCHO2, ZBTB16, PURA, DSTN, MYL6,
FBXW11, SYCP2, SEC24D, MMP16, SMIM44, PSMA3, CALM1, SF3B2, NBEAL2, EPB41L5, ABHD2, DSPP, OTULINL, NFE2L2, JAK2, SLC5A6, RPL35, CDK12, ANKRD28, TBC1D8, YY1, MYO1B, DOCK8, CEMIP2, CMYA5,
PHB2, EXOC4, ESYT2, ATOSA, COX5B, CBFA2T2, GPBP1L1, FOXA1, VMP1, ETFA, TUFM, PLEKHA8, DLGAP3, MT2A, PLPP1, PI4KA, POLD2, MCEE, BFAR, HIPK2, AKAP1, KRT10, KLHL8, DPEP2, STRN,
ATAD2B, PSMD1, FAM110A, CSE1L, GPC6, RHEB, ATP1A4, EML5, RPS4X, MYPN, NAV1, MPHOSPH10, ARHGAP11A, MAP3K1, NCOA3, GALNT2, PDS5A, PKIB, MYO5C, CRYBG1, ZBTB4, AGR2, CHST11, SUFU, GATAD2B,
PRLR, ATP2A3, GREB1L, MYOF, MYL12B, NALF1, CSDE1, NPTN, CLIP1, TOB1, DTNB, LNPK, SEC24C, FYB2, ESRRA, KRT18, MED12, SLC38A1, ATP6V0E1, CPM, NHSL1, ZNF710, SNX2, ASTN2, MTUS1,
PTPN12, AHCYL1, CCDC186, GPRC5A, PLCB1, LHFPL2, CDC25C, LAMA4, PCSK6, MKI67, RPS12, PSMB5, PLEKHB2, ADAM9, SPSB1, TASOR, MLPH, RANBP17, PPM1B, AKAP13, SERPINA3, HSPB1, EMP2

Down-regulated or lower (497):
CAND1 DYNC1H1 CUL3 PKP4 SLC39A6 TOP6BL NUP153 MYO19 CELF1 RNF149 ASCC3 GNA14 KAT6A PERP MAP4K3 TRA2A DDX6 RPRD2 IFI27 OS9 ZMYM2 FRYL KYNU EVL PHACTR4
SLC24A3 EZH2 KDM6A CHD9 FGF12 TMED8 CST3 MAST4 MGMT ZFC3H1 LPP GNAS PUM2 KIF1C TMEM178B DGKH CALR CMSS1 SOS1 TAF1 BCAS1 ZFAND3 EIF2AK2 RAB30 SLC4A10
FANCA RAB10 ITPRID2 SIPA1L1 HEATR6 SLC1A5 HNRNPC PICALM PHC3 HIPK1 CCSER1 IFI6 SMYD3 KPNA4 FOXP1 RAB6A RAD51B DDB2 GPATCH8 BAZ1B ANKS1B PRKCH NF1 PAWR RERE
MTHFD1 TCF7L2 SCUBE2 PCMT1 HS6ST3 TMPRSS4 ANK3 RTN3 RNF115 FKBP4 PATJ DCDC2 MED13 SPTSSB FLNA RPS16 CASK THRB RABGAP1L AGO2 PPIP5K2 RRBP1 RPL10A HIP1 TNFAIP8
UTRN ITGA2 MBNL1 FOCAD RAD18 ARL15 BAZ2B ABCA12 PRKAG2 IRS1 TMED10 SH3BP5 ADCY1 GATAD2A RFC3 METTL16 PPM1D CDC42SE2 ABL2 ADAMTS19 AKAP9 EIF4G1 SIDT1 APPBP2 LRP1B
IQCN EPHA7 PDE7A MEF2A MECP2 SLC7A2 ZBTB44 MON2 FOXK2 EPCAM SYNCRIP RNASE3 SPTBN1 UACA CLDN3 COBLL1 CATSPERG CUEDC1 RPL19 WWOX PMEPA1 YLPM1 SULF2 RNF216 CPT1A
U2SURP TRAP1 FBXL17 PRPF6 KANSL1 AMZ1 DLG1 PPM1G STT3B FRMD5 ZDHHC20 WDR83OS LDLR CDH15 AP2B1 PCLO ZNF704 TLE1 ELOVL6 CD9 NCAM2 OSBPL10 YWHAB CADPS2 SVIL
TEAD1 ATP2B4 TPT1 ST8SIA4 LONRF2 PTPN14 RAB14 JUND POLR1A AK1 COX6C MYB HDGFL3 MAML3 XPO1 MREG BRCA1 MED13L KAT6B WDFY2 TUG1 TMCC1 TPR PTBP3 TMPO
KIAA1217 USP33 EPHB4 PBX1 ZNF638 MDM2 BSG PPIA REV3L SLC4A7 CERS6 NAP1L1 SHISA9 CDK6 RHOBTB3 HS3ST3A1 MACC1 VKORC1 TMSB10 CMIP DAND5 SPNS1 JMJD1C TRAPPC9 TMEM44
MAN1A2 ADAM17 NFAT5 RASAL2 SCD CLPTM1 ARSD RIGI MAP7 RABGAP1 TNRC6C SPATS2 TANK MGP TANC2 RBL2 UVRAG PRKCSH NR6A1 AGPAT2 THSD4 RASSF8 HSDL2 USP32 CLIC4
LURAP1L RPS6 PACS1 SDK1 PRRC2B WAC TRIM33 USP34 CCT2 TMEM64 CSTPP1 BICRAL ACACA KCNK6 PSEN1 PRKD2 DDX56 RAB22A WDPCP LRBA UBC RREB1 UNK SETX MPHOSPH8
AXIN1 NR2F2 CELSR1 EPHA4 BCLAF1 PGR SMAD3 DIP2B FAM13B RPL32 KDM5B PTPRG MALRD1 ARSG MB21D2 COP1 ZSWIM6 ARID4B DNAJC1 CANX FMN1 THBS1 ZSWIM5 EXT1 LTAP1
ARPC2 RPL28 CHD1 TEX2 BRI3BP NAALADL2 AREG TMBIM6 GFRA1 RAB1A RGS6 ANP32B CDV3 RSL1D1 MACF1 RCOR1 GNB1 CACNG4 DSCAM PLXDC2 BASP1 ZMYM5 GATA3 RPS2 ENAH
CNKSR3 ERC1 MBNL3 CCDC88C SACK1B NCOA2 QKI CREBBP EIF3B DLGAP4 MBD5 RPL18 FAF1 TMEM120B ANKRD17 RC3H1 TP53 DST CTNND2 ATRNL1 NRIP1 SSR2 LGALS3BP PDE8A TET3
HSP90AA1 NMD3 TCF3 XYLT1 MPP2 HSPD1 DNMT3A SMURF1 STAU1 FREM2 SND1 SIN3A PCED1B TENM3 KAZN TLK1 REST HIF1A TFRC JARID2 DENND4C ANKRD27 WASF2 SLC6A14 NRG3
PUM1 BBX CDYL PBX3 GNAI2 DOCK1 MARCKS PITPNC1 MAP3K20 PAN3 CAMK1D RPS21 PSPC1 CREB1 REPS1 CSAD CCDC170 VPS8 BMPR2 GULP1 NRCAM EIF3E PPDPF MYO16 USP25
KMT2A ZBTB1 UBE2I NFATC2 SNRNP200 GRHL2 TGFB2 STC2 SCAI ATXN3 SLC9A7 ANKRD11 CFDP1 SRBD1 ARID2 GNGT1 HMCN1 UBAP2 INPP4B RAB31 NIPBL SKA2 ACBD6 USP37 CAPZB
PIK3CB DIP2C TET2 COPB1 CCND1 HECW2 LAMP2 FAM120A PKN2 FARS2 PDS5B ST8SIA6 EEF1A2 CAMSAP2 RFX7 SSR3 NECAB1 H3-3B BRIP1 BPTF BCL2 IFITM3 MBOAT7 CHD4 PJA2
LTBP1 SRPK2 IGF1R MAN2A1 NPAS3 GSK3B DAAM1 SENP6 NCKAP5 MTDH UBXN7 TFF1 TRPS1 SUCLG2 AFF4 PIK3C2A SEMA3C ADIPOR2 BMP7 SPINT2 ELP2 ASH1L SMC6 RAB40C MZT2B
CDC42BPA CTTN XPO4 RPL15 LMBR1 TCF7L1 STAT1 ESR1 RAI1 SHANK2 PPP2R5C SYT1 ANKIB1 SOS2 POU2F1 PCDH7 IGFBP5 UBTF MAVS SGCG SLTM ATXN1
